Gene set: LJP006 MCF10A 24H-dasatinib-10
Species: Homo sapiens
Database: Enrichr library LINCS L1000 Chem Pert
Set type: genes differentially expressed after treatment with a drug or compound
Resource: https://clue.io/

Up-regulated or higher (123):
- ACKR3 (atypical chemokine receptor 3)
- ANGPTL2 (angiopoietin like 2)
- APOD (apolipoprotein D)
- ATP2B1 (ATPase plasma membrane Ca2+ transporting 1)
- ATRX (ATRX chromatin remodeler)
- BTG1 (BTG anti-proliferation factor 1)
- C1QB (complement C1q B chain)
- C1R (complement C1r)
- C1S (complement C1s)
- CAPN1 (calpain 1)
- CCNG2 (cyclin G2)
- CD163 (CD163 molecule)
- CD93 (CD93 molecule)
- CELF2 (CUGBP Elav-like family member 2)
- CFB (complement factor B)
- CFD (complement factor D)
- COL15A1 (collagen type XV alpha 1 chain)
- COLEC12 (collectin subfamily member 12)
- CP (ceruloplasmin)
- CPE (carboxypeptidase E)
- CYBB (cytochrome b-245 beta chain)
- DCN (decorin)
- DEFB1 (defensin beta 1)
- DIAPH2 (diaphanous related formin 2)
- DNAJB2 (DnaJ heat shock protein family (Hsp40) member B2)
- EPHX1 (epoxide hydrolase 1)
- F13A1 (coagulation factor XIII A chain)
- FAM107A (family with sequence similarity 107 member A)
- FAM13A (family with sequence similarity 13 member A)
- FAXDC2 (fatty acid hydroxylase domain containing 2)
- FBLN1 (fibulin 1)
- FCER1G (Fc epsilon receptor Ig)
- FEZ1 (fasciculation and elongation protein zeta 1)
- FOXO4 (forkhead box O4)
- GLRX (glutaredoxin)
- GLUL (glutamate-ammonia ligase)
- GPM6B (glycoprotein M6B)
- GPNMB (glycoprotein nmb)
- GPRC5B (G protein-coupled receptor class C group 5 member B)
- GPX3 (glutathione peroxidase 3)
- GSN (gelsolin)
- GULP1 (GULP PTB domain containing engulfment adaptor 1)
- H2AC6 (H2A clustered histone 6)
- H2BC5 (H2B clustered histone 5)
- HBB (hemoglobin subunit beta)
- HMOX1 (heme oxygenase 1)
- IFI27 (interferon alpha inducible protein 27)
- IFITM1 (interferon induced transmembrane protein 1)
- IGBP1 (immunoglobulin binding protein 1)
- IGFBP5 (insulin like growth factor binding protein 5)
- IL1R1 (interleukin 1 receptor type 1)
- ISG15 (ISG15 ubiquitin like modifier)
- JAM2 (junctional adhesion molecule 2)
- KLHL24 (kelch like family member 24)
- LCN2 (lipocalin 2)
- LGALS3 (galectin 3)
- LGALS3BP (galectin 3 binding protein)
- MAF (MAF bZIP transcription factor)
- MATN2 (matrilin 2)
- MFAP5 (microfibril associated protein 5)
- MME (membrane metalloendopeptidase)
- MUC1 (mucin 1, cell surface associated)
- MUC16 (mucin 16, cell surface associated)
- MXI1 (MAX interactor 1, dimerization protein)
- MXRA5 (matrix remodeling associated 5)
- NCOA2 (nuclear receptor coactivator 2)
- NDRG1 (N-myc downstream regulated 1)
- NFIL3 (nuclear factor, interleukin 3 regulated)
- NUPR1 (nuclear protein 1, transcriptional regulator)
- P4HTM (prolyl 4-hydroxylase, transmembrane)
- PAM (peptidylglycine alpha-amidating monooxygenase)
- PDCD4 (programmed cell death 4)
- PDGFRA (platelet derived growth factor receptor alpha)
- PIK3C2B (phosphatidylinositol-4-phosphate 3-kinase catalytic subunit type 2 beta)
- PLCB1 (phospholipase C beta 1)
- PLIN2 (perilipin 2)
- PLPP3 (phospholipid phosphatase 3)
- PLPPR4 (phospholipid phosphatase related 4)
- PNRC1 (proline rich nuclear receptor coactivator 1)
- PTGS1 (prostaglandin-endoperoxide synthase 1)
- PTN (pleiotrophin)
- PYCARD (PYD and CARD domain containing)
- QPRT (quinolinate phosphoribosyltransferase)
- RARRES1 (retinoic acid receptor responder 1)
- RASGRP1 (RAS guanyl releasing protein 1)
- RASL11B (RAS like family 11 member B)
- RASSF2 (Ras association domain family member 2)
- RGS2 (regulator of G protein signaling 2)
- RNASET2 (ribonuclease T2)
- RUNX1T1 (RUNX1 partner transcriptional co-repressor 1)
- S100A4 (S100 calcium binding protein A4)
- SAT1 (spermidine/spermine N1-acetyltransferase 1)
- SCD (stearoyl-CoA desaturase)
- SELENOP (selenoprotein P)
- SEMA5A (semaphorin 5A)
- SERPINF1 (serpin family F member 1)
- SH3BP5 (SH3 domain binding protein 5)
- SLC35E2B (solute carrier family 35 member E2B)
- SOD2 (superoxide dismutase 2)
- SPARCL1 (SPARC like 1)
- SPINT1 (serine peptidase inhibitor, Kunitz type 1)
- SRPX (sushi repeat containing protein X-linked)
- STAB1 (stabilin 1)
- STC1 (stanniocalcin 1)
- STK38L (serine/threonine kinase 38 like)
- STS (steroid sulfatase)
- SULT1A1 (sulfotransferase family 1A member 1)
- SYNE2 (spectrin repeat containing nuclear envelope protein 2)
- TENT5A (terminal nucleotidyltransferase 5A)
- TM7SF2 (transmembrane 7 superfamily member 2)
- TMEM35A (transmembrane protein 35A)
- TMEM45A (transmembrane protein 45A)
- TRIM29 (tripartite motif containing 29)
- TSC22D3 (TSC22 domain family member 3)
- TUBB2B (tubulin beta 2B class IIb)
- TXNIP (thioredoxin interacting protein)
- UCP2 (uncoupling protein 2)
- UST (uronyl 2-sulfotransferase)
- VPS51 (VPS51 subunit of GARP complex)
- VTCN1 (V-set domain containing T cell activation inhibitor 1)
- WFDC1 (WAP four-disulfide core domain 1)
- WIPI1 (WD repeat domain, phosphoinositide interacting 1)
- ZIC1 (Zic family zinc finger 1)

Down-regulated or lower (129):
TYMS, MYBL2, SLC20A1, DLGAP5, CXCL1, NOP56, SERPINE2, DBF4, SMC4, CENPU, BUB1, CENPA, CEP55, RRM2, ALDH1A3, TPX2, TOP2A, CCN1, VRK1, CDKN3, EZH2, FN1, STMN1, GINS2, RPA3,
ANXA3, ASF1B, IER3, HMMR, LBR, HMGA2, FKBP11, GLIPR1, LMNB1, KIF14, FABP5, S100A2, DNAJC9, ARL6IP1, MCM3, AURKA, SEPTIN11, CKS2, TMPO, NCAPG2, PRC1, ANP32B, HMGB2, BIRC5, CCNA2,
CDCA3, CCNB2, BLMH, CDK1, CSE1L, EREG, GINS1, RFC3, TRIP13, CCNF, CCND1, ERH, MCM10, PHLDA1, COTL1, MAD2L1, SUV39H1, TUBB, SRSF7, MKI67, ITGB5, TUBB4B, LIG1, PCLAF, NEK2,
SRM, SRSF3, NETO2, EIF4E, HBEGF, CKS1B, U2AF1, MCM4, CDCA8, SERPINE1, SNRPB, RACGAP1, PTTG1, PNP, DUSP4, ODC1, FEN1, UBE2S, CDC6, CXCL8, HJURP, FOXM1, FHL2, MALL, EMG1,
F2RL1, USP1, TMEM97, GTSE1, ANP32E, NRG1, THBS1, KIF20A, CDC20, UBE2C, FOSL1, MCM7, TACC3, SRRM1, CDC25A, DLC1, ASPM, UAP1, PLK1, SPARC, DTL, FGFR3, PHLDA2, NOLC1, MCM5,
MCM2, RANBP1, PRPS1, ZWINT
